Organism: Homo sapiens
Source: Harmonizome dataset Tahoe Therapeutics Tahoe 100M Perturbation Atlas
Set type: drug perturbation
Association: gene-drug perturbation associations by differential expression of gene following drug perturbation
Measurement: gene expression by RNA-seq

Increased expression (100):
- GDA (guanine deaminase)
- SLC39A8 (solute carrier family 39 member 8)
- PM20D1 (peptidase M20 domain containing 1)
- SLC7A2 (solute carrier family 7 member 2)
- PDE10A (phosphodiesterase 10A)
- PDE4D (phosphodiesterase 4D)
- SMYD3 (SET and MYND domain containing 3)
- SPOCK1 (SPARC (osteonectin), cwcv and kazal like domains proteoglycan 1)
- TXNRD1 (thioredoxin reductase 1)
- NALF1 (NALCN channel auxiliary factor 1)
- WDFY2 (WD repeat and FYVE domain containing 2)
- NAMPT (nicotinamide phosphoribosyltransferase)
- SORBS2 (sorbin and SH3 domain containing 2)
- PHLDB2 (pleckstrin homology like domain family B member 2)
- RBMS3 (RNA binding motif single stranded interacting protein 3)
- RTN1 (reticulon 1)
- DPYD (dihydropyrimidine dehydrogenase)
- NFIA (nuclear factor I A)
- STXBP5 (syntaxin binding protein 5)
- TMTC1 (transmembrane O-mannosyltransferase targeting cadherins 1)
- HIPK2 (homeodomain interacting protein kinase 2)
- MAML3 (mastermind like transcriptional coactivator 3)
- FKBP5 (FKBP prolyl isomerase 5)
- SLC44A1 (solute carrier family 44 member 1)
- ADGRB3 (adhesion G protein-coupled receptor B3)
- AGFG1 (ArfGAP with FG repeats 1)
- HIF1A (hypoxia inducible factor 1 subunit alpha)
- ENAH (ENAH actin regulator)
- CAVIN2 (caveolae associated protein 2)
- KYNU (kynureninase)
- EFNA5 (ephrin A5)
- TBC1D8 (TBC1 domain family member 8)
- SDC2 (syndecan 2)
- ENOX1 (ecto-NOX disulfide-thiol exchanger 1)
- ABCC2 (ATP binding cassette subfamily C member 2)
- PTPN12 (protein tyrosine phosphatase non-receptor type 12)
- PHF20 (PHD finger protein 20)
- ADGRG2 (adhesion G protein-coupled receptor G2)
- ADGRG6 (adhesion G protein-coupled receptor G6)
- KIAA0825 (KIAA0825)
- SLC26A2 (solute carrier family 26 member 2)
- RPGR (retinitis pigmentosa GTPase regulator)
- CHML (CHM like Rab escort protein)
- PDE3B (phosphodiesterase 3B)
- ETV1 (ETS variant transcription factor 1)
- TANC2 (tetratricopeptide repeat, ankyrin repeat and coiled-coil containing 2)
- STAT1 (signal transducer and activator of transcription 1)
- SAMD8 (sterile alpha motif domain containing 8)
- ZBTB16 (zinc finger and BTB domain containing 16)
- SLC15A5 (solute carrier family 15 member 5)
- FBXL5 (F-box and leucine rich repeat protein 5)
- PTPRM (protein tyrosine phosphatase receptor type M)
- DCLK2 (doublecortin like kinase 2)
- COA1 (cytochrome c oxidase assembly factor 1)
- PHF14 (PHD finger protein 14)
- MMAB (metabolism of cobalamin associated B)
- ACSL1 (acyl-CoA synthetase long chain family member 1)
- DOCK5 (dedicator of cytokinesis 5)
- ACTR3 (actin related protein 3)
- RNF115 (ring finger protein 115)
- KCNG2 (potassium voltage-gated channel modifier subfamily G member 2)
- MAT2A (methionine adenosyltransferase 2A)
- AKAP12 (A-kinase anchoring protein 12)
- COL5A2 (collagen type V alpha 2 chain)
- CAMKMT (calmodulin-lysine N-methyltransferase)
- FNBP1L (formin binding protein 1 like)
- FGD4 (FYVE, RhoGEF and PH domain containing 4)
- SCARA5 (scavenger receptor class A member 5)
- AGTPBP1 (ATP/GTP binding carboxypeptidase 1)
- OSMR (oncostatin M receptor)
- SSBP2 (single stranded DNA binding protein 2)
- PRKDC (protein kinase, DNA-activated, catalytic subunit)
- DNAH5 (dynein axonemal heavy chain 5)
- HEATR1 (HEAT repeat containing 1)
- PID1 (phosphotyrosine interaction domain containing 1)
- ABCA1 (ATP binding cassette subfamily A member 1)
- ERGIC1 (endoplasmic reticulum-golgi intermediate compartment 1)
- AP1S3 (adaptor related protein complex 1 subunit sigma 3)
- EXO1 (exonuclease 1)
- SLC7A11 (solute carrier family 7 member 11)
- POLA1 (DNA polymerase alpha 1, catalytic subunit)
- ARHGAP29 (Rho GTPase activating protein 29)
- TFPI (tissue factor pathway inhibitor)
- MGST1 (microsomal glutathione S-transferase 1)
- MFF (mitochondrial fission factor)
- SLF1 (SMC5/6 complex localization factor 1)
- LUC7L2 (LUC7 like 2, pre-mRNA splicing factor)
- FAM222B (family with sequence similarity 222 member B)
- ATP1A4 (ATPase Na+/K+ transporting subunit alpha 4)
- UTRN (utrophin)
- R3HDM1 (R3H domain containing 1)
- ITGB8 (integrin subunit beta 8)
- NFIB (nuclear factor I B)
- FAM241A (family with sequence similarity 241 member A)
- SLC20A1 (solute carrier family 20 member 1)
- LDLRAD3 (low density lipoprotein receptor class A domain containing 3)
- DIAPH2 (diaphanous related formin 2)
- PYGB (glycogen phosphorylase B)
- UCK2 (uridine-cytidine kinase 2)
- MTHFD2L (methylenetetrahydrofolate dehydrogenase (NADP+ dependent) 2 like)

Decreased expression (100):
CD55, GAPDH, HSP90B1, PSD3, TMSB10, PDE3A, VIM, DOCK4, ADAMTS6, HSPA5, ASPH, PTMA, CDH13, ZC3HAV1, PLCB1, HERC4, PLEKHA5, RPS6, RPLP1, FTL, RASSF8, MYOF, SMOC1, TM4SF1, CXCL8,
GBE1, TGFBR1, AGAP1, RPL23, SEMA3A, SPAG9, RPS8, RPL12, RPL26, IGFBP3, LSAMP, P3H2, NDRG1, MAP7, SLC2A13, RPL37A, CREB5, RPS19, EEF2, RPS27A, RPL35A, TPT1, GPRC5A, EIF1, RABGEF1,
DYNC1H1, BASP1, RPL31, RPL19, RPS12, MCL1, STC1, FNDC3B, PITPNC1, CANX, WARS1, NAP1L1, P4HB, RPS3, UBC, PRELID2, HSP90AB1, B2M, DPP10, FNDC3A, INHBA, RPS24, CTBP2, RPS27, PKM,
RPS23, ELL2, NFAT5, DCBLD2, LIMCH1, TFPI2, ENO1, NCKAP5, FMNL2, ABL2, GNAS, SH3KBP1, ADGRD1, EIF4A1, SLC2A3, ACTG1, NHS, CTNNA1, S100A10, ERO1A, HSP90AA1, GRB10, ATP2B1, ESYT2, CTIF

Set: Clobetasol propionate_NCI-H460
Clobetasol propionate perturbation in NCI-H460 cell line (Tahoe Therapeutics)
